Gene list: Mouse Indirect Spiny Projection Neuron Markers (Blue Genes) PMID30811995
Species: Homo sapiens
Database: Enrichr library HDSigDB Human 2021
Study: PMID:30811995
Set type: gene signatures collected for Huntington's disease research
Resource: https://www.hdinhd.org/

Genes (257):
PBX3, GTF2H3, POU3F4, PRADC1, EYA1, SSTR5, SIX3, MRPS33, HAP1, ATP6AP1L, PCSK1N, TRAPPC6A, EXT2, CXCL12, DUSP14, PIDD1, CCR10, CPNE6, MYBL1, FLYWCH2, CRIP2, CITED2, RDH13, CCDC89, CCR6,
CNKSR3, NPC1L1, VDR, OIP5, MRPS35, SACK1D, ASCC1, GIMAP8, DCBLD1, CPXM1, C1QL1, FOXF1, CLEC16A, RCVRN, DNAJC17, MTCH1, SRP19, RGS14, RXRG, FOXP2, SH2D7, SEZ6, APAF1, NANOS2, MCIDAS,
MLX, CUTC, MMP15, TNFSF9, NR4A3, IGF2, NIPSNAP1, HTR2A, ARHGAP6, TBX2, SFXN2, LRRC61, PPP1R1B, RRS1, SLF1, TAMALIN, SFRP1, MRPL32, TTC12, SLC4A11, PSMG3, YJU2, NENF, OPRK1, KCNH1,
NR2C2AP, PLPP1, SNRNP27, EEF1AKMT2, MYPOP, PIP4P2, PLA2G4E, RIT2, TNFRSF9, P2RY1, RDH10, CCER1, TMEM267, TRH, PARPBP, GPATCH11, ATF3, KCNIP2, RPP25L, RTL8B, RTL8A, C7, PKIG, ZNF618, LAMB3,
LRRC9, SKAP1, HAUS7, RNF151, HTR2C, THSD4, SOX18, PI16, DCAF12L1, PFDN4, ACER2, ADORA2B, CREB3L1, OCEL1, SYNDIG1, DTX3, DNAH6, MAMDC2, COL4A2, DERA, ACY1, RGCC, LYPD1, ALDH1A2, WTAP,
JUNB, ADCK1, GPR25, RAB24, SCG5, WARS2, PKP2, ADARB2, MDFIC, MRPL14, SYCP1, AMN, FOSL2, NOTCH3, ADCY4, ACTL6B, WNT1, POP5, ZDBF2, EMC6, PTGER4, ZNF580, RPP25, ANO2, RCN1,
OGN, HDDC3, PER1, DSC2, NECAB1, TOX3, MRPL54, RP9, EGFL7, NUDT2, SERGEF, MYOM3, TRHR, ITGB1BP1, DLX5, AXIN1, STRA6, TRIQK, RCCD1, L3HYPDH, CNIH2, SHISA2, PLVAP, RAB34, FOXO6,
KPTN, KCNH8, DCTN3, FAM89A, CUEDC2, ONECUT2, TOR2A, ATP23, PROM1, NRSN2, NPY2R, LIN7A, CDK2AP2, GABRA2, MSS51, RTL8C, CPNE5, APOLD1, DRD3, FGF7, DGCR6L, SGCZ, RBP4, BHLHE40, BBS5,
FOSB, PHF5A, MIDN, MNS1, PCGF2, COX18, RFESD, F2R, GREB1, WNT2, CYS1, NPHS2, CELF3, ODF4, KTI12, NFIL3, SCN3B, BSPRY, RIMKLA, PCDH17, SSBP4, ATF1, SDHAF4, FAM221A, SLC38A5,
GRB7, KCNG2, DUSP1, DGCR6, CRADD, RAB27A, RGS16, PRKRIP1, MYBL2, COG7, LYPLAL1, SERPINB1, RNF8, UBE3D, TUFT1, NUP35, GPR50, CASZ1, DCAF12L2, CLDN5, HCFC1R1, PLA2G5, CRLF2, DMAC2L, C2,
LSM2, FBLIM1, DSG1, NTS, RPP38, PSMC3IP, PRSS56
